CPC001 PC3 6H-piretanide-10.0
Homo sapiens, Enrichr library LINCS L1000 Chem Pert

Set type: genes differentially expressed after treatment with a drug or compound
Resource: https://clue.io/

Up-regulated or higher (81):
- ATP1B1 (ATPase Na+/K+ transporting subunit beta 1)
- MPP3 (MAGUK p55 scaffold protein 3)
- IL6ST (interleukin 6 cytokine family signal transducer)
- PLEKHH3 (pleckstrin homology, MyTH4 and FERM domain containing H3)
- KIAA0513 (KIAA0513)
- CDKN2A (cyclin dependent kinase inhibitor 2A)
- MTMR1 (myotubularin related protein 1)
- PGGT1B (protein geranylgeranyltransferase type I subunit beta)
- CXCR5 (C-X-C motif chemokine receptor 5)
- KCND3 (potassium voltage-gated channel subfamily D member 3)
- H2BC8 (H2B clustered histone 8)
- PRAMEF11 (PRAME family member 11)
- CUL9 (cullin 9)
- MPZL1 (myelin protein zero like 1)
- HTR2C (5-hydroxytryptamine receptor 2C)
- PGAM1 (phosphoglycerate mutase 1)
- CXCL2 (C-X-C motif chemokine ligand 2)
- UCP3 (uncoupling protein 3)
- TBC1D1 (TBC1 domain family member 1)
- THRA (thyroid hormone receptor alpha)
- PTPRF (protein tyrosine phosphatase receptor type F)
- GABPB1 (GA binding protein transcription factor subunit beta 1)
- ITCH (itchy E3 ubiquitin protein ligase)
- KIAA0509
- NCAPD2 (non-SMC condensin I complex subunit D2)
- MARS1 (methionyl-tRNA synthetase 1)
- IKBKB (inhibitor of nuclear factor kappa B kinase subunit beta)
- NRTN (neurturin)
- IPPK (inositol-pentakisphosphate 2-kinase)
- NPEPL1 (aminopeptidase like 1)
- CLEC1B (C-type lectin domain family 1 member B)
- IQSEC3 (IQ motif and Sec7 domain ArfGEF 3)
- SFRP1 (secreted frizzled related protein 1)
- PPP1R14B (protein phosphatase 1 regulatory inhibitor subunit 14B)
- BRD3OS (BRD3 opposite strand)
- IGHMBP2 (immunoglobulin mu DNA binding protein 2)
- HAVCR1 (hepatitis A virus cellular receptor 1)
- ACD (ACD shelterin complex subunit and telomerase recruitment factor)
- CEBPZ (CCAAT enhancer binding protein zeta)
- PRPF4 (pre-mRNA splicing tri-snRNP complex factor PRPF4)
- PLPBP (pyridoxal phosphate binding protein)
- EFCAB14 (EF-hand calcium binding domain 14)
- COPS8 (COP9 signalosome subunit 8)
- CXCR4 (C-X-C motif chemokine receptor 4)
- PTGDR (prostaglandin D2 receptor)
- PRPF18 (pre-mRNA processing factor 18)
- IL16 (interleukin 16)
- TFEB (transcription factor EB)
- NFIB (nuclear factor I B)
- HUNK (hormonally up-regulated Neu-associated kinase)
- NPDC1 (neural proliferation, differentiation and control 1)
- DCPH1 (damage control phosphatase 1)
- CLU (clusterin)
- IDUA (alpha-L-iduronidase)
- ZNF493 (zinc finger protein 493)
- ALDOA (aldolase, fructose-bisphosphate A)
- DTNA (dystrobrevin alpha)
- IFT81 (intraflagellar transport 81)
- TAPBPL (TAP binding protein like)
- HUS1 (HUS1 checkpoint clamp component)
- TOR1AIP1 (torsin 1A interacting protein 1)
- PTMA (prothymosin alpha)
- PIGF (phosphatidylinositol glycan anchor biosynthesis class F)
- TJAP1 (tight junction associated protein 1)
- ZWILCH (zwilch kinetochore protein)
- OR7A5 (olfactory receptor family 7 subfamily A member 5)
- KAT8 (lysine acetyltransferase 8)
- IMPDH1 (inosine monophosphate dehydrogenase 1)
- ANKRD12 (ankyrin repeat domain 12)
- MCTP1 (multiple C2 and transmembrane domain containing 1)
- ZKSCAN5 (zinc finger with KRAB and SCAN domains 5)
- ITPR1 (inositol 1,4,5-trisphosphate receptor type 1)
- FASTKD5 (FASTK mitochondrial RNA regulator 5)
- DNMT1 (DNA methyltransferase 1)
- PCNA (proliferating cell nuclear antigen)
- ETF1 (eukaryotic translation termination factor 1)
- ABI2 (abl interactor 2)
- PUS7L (pseudouridine synthase 7 like)
- CCND2 (cyclin D2)
- HMOX1 (heme oxygenase 1)
- IGF1R (insulin like growth factor 1 receptor)

Down-regulated or lower (43):
- ABHD5 (abhydrolase domain containing 5, lysophosphatidic acid acyltransferase)
- ACSBG1 (acyl-CoA synthetase bubblegum family member 1)
- ADCY2 (adenylate cyclase 2)
- AHSA1 (activator of HSP90 ATPase activity 1)
- ALDH6A1 (aldehyde dehydrogenase 6 family member A1)
- AMBN (ameloblastin)
- ARHGAP35 (Rho GTPase activating protein 35)
- ARL4C (ARF like GTPase 4C)
- ATF7IP (activating transcription factor 7 interacting protein)
- ATP5PO (ATP synthase peripheral stalk subunit OSCP)
- ATP6V0E2 (ATPase H+ transporting V0 subunit e2)
- ATXN7L1 (ataxin 7 like 1)
- BABAM2 (BRISC and BRCA1 A complex member 2)
- BBIP1 (BBSome interacting protein 1)
- CCDC85B (coiled-coil domain containing 85B)
- CELSR3 (cadherin EGF LAG seven-pass G-type receptor 3)
- CENPM (centromere protein M)
- CEP135 (centrosomal protein 135)
- CIB2 (calcium and integrin binding family member 2)
- CLDN7 (claudin 7)
- CLEC11A (C-type lectin domain containing 11A)
- DLEC1 (DLEC1 cilia and flagella associated protein)
- DLK2 (delta like non-canonical Notch ligand 2)
- DNAJC9 (DnaJ heat shock protein family (Hsp40) member C9)
- DOCK6 (dedicator of cytokinesis 6)
- EDEM2 (ER degradation enhancing alpha-mannosidase like protein 2)
- FMO2 (flavin containing dimethylaniline monoxygenase 2)
- GOSR2 (golgi SNAP receptor complex member 2)
- GULP1 (GULP PTB domain containing engulfment adaptor 1)
- HDLBP (high density lipoprotein binding protein)
- HSD17B12 (hydroxysteroid 17-beta dehydrogenase 12)
- IGFBP1 (insulin like growth factor binding protein 1)
- IGFBP2 (insulin like growth factor binding protein 2)
- KXD1 (KxDL motif containing 1)
- PPP1R17 (protein phosphatase 1 regulatory subunit 17)
- PRKAR1A (protein kinase cAMP-dependent type I regulatory subunit alpha)
- PRKAR1B (protein kinase cAMP-dependent type I regulatory subunit beta)
- PUM2 (pumilio RNA binding family member 2)
- RFC2 (replication factor C subunit 2)
- RPP38 (ribonuclease P/MRP subunit p38)
- RTF1 (RTF1 homolog, Paf1/RNA polymerase II complex component)
- TLR4 (toll like receptor 4)
- WDR26 (WD repeat domain 26)
